Set: Oleic acid_NCI-H1573
Species: Homo sapiens
Database: Harmonizome dataset Tahoe Therapeutics Tahoe 100M Perturbation Atlas
Description: Oleic acid perturbation in NCI-H1573 cell line (Tahoe Therapeutics)
Set type: drug perturbation
Association: gene-drug perturbation associations by differential expression of gene following drug perturbation
Measurement: gene expression by RNA-seq

Increased expression (100):
EGFR, FTH1, SLTM, CES1, ERO1A, SEMA3C, GRAMD1B, PHLDA1, LOC112694756, PLEC, SOD2, H1-0, GPRC5A, FAM13A, THSD4, MYOF, DOCK5, MYH9, ELL2, TXNRD1, NR3C1, GCLC, BCAR3, SPAG9, LMO7,
SMAD3, KRT18, ITGA2, TBC1D22A, RUNX1, LAMA4, HSP90AB1, LAMC2, NFKB1, KCNMA1, GSK3B, CEMIP, JMJD1C, ETS1, AGO2, ERRFI1, CXCL8, RICTOR, EEF2, LRBA, DSCAM, HIVEP2, TES, ANO6, TSC22D2,
MACF1, DYNC1H1, DSPP, OSMR, SPTBN1, MSN, ZC3H11A, ADAM9, SAMD4A, TNFAIP8, PPP6R3, PAPOLA, SON, TPM3, LANCL2, HSPA8, SMYD3, VEGFC, CDCP1, TRIP12, KDM2A, PDLIM5, LRP12, CUL4A, MAP3K20,
BZW1, TNIP1, HDLBP, SIPA1L1, NEDD4L, SHANK2, FZR1, TOP1, OGA, EIF4A2, MKI67, UBA6, AHNAK, ITGB1, NPAS2, P4HA1, ZNF638, OGT, NCKAP1, CPE, GLS2, YWHAZ, ATP13A3, EP300, BMP6

Decreased expression (100):
TMSB10, GAPDH, PTMA, TPT1, ACTG1, RPL35A, FTL, S100A10, RPLP1, CST3, RPS24, RPS25, SEC61G, EGR1, RPL34, RPL37A, SLC38A1, RPL31, MYL12A, IFI6, CEACAM6, RPS29, RPS27A, HLA-B, B2M,
RPS3, MT2A, CEACAM5, RPS8, RPL11, S100P, HSPA5, RPS23, RPS6, CALM1, ZMYND8, WSB1, CD55, S100A11, RPL37, RPLP2, RPL23, EIF1, RPS27, S100A9, RPS19, IER3, SCD, KRT7, RPS21,
KPNB1, RPL38, RPS13, AGR2, RPL36, RPS14, RPL9, FUS, RPL26, BTG1, AKR1C1, COXFA4L3, INTS6, RPL19, LRP1B, MKNK2, PPIB, RPS12, NDRG1, RPL12, UQCRB, TRIM56, S100A6, PTPRM, RPL28,
RPS17, PTGS2, COX4I1, PKM, RPL30, RPL5, RPL36A, AREG, HNRNPH1, RACK1, HSP90B1, CIB1, CTSL, SERPINE2, ENO2, HMGA1, RPL8, YWHAB, CP, KRT19, RPL7A, RPS10, GM2A, RPS16, ISG15
